Organism: Mus musculus
Source: Enrichr library RNAseq Automatic GEO Signatures Mouse
Set type: genes differentially expressed between conditions of a GEO RNA-seq study

Up-regulated or higher (250):
1110032F04Rik, 1810049J17Rik, 2010315B03Rik, 6820431F20Rik, Abi3bp, Adgre1, Adgrf1, Agps, AI661453, Akr1c14, Aldh1b1, Ankrd44, Arg2, Arhgap5, Asb13, Atg10, Atg4a, Avpr2, B3galt6, Bbx, BC049715, Bckdhb, Bicd1, Birc5, Btbd3,
Ca8, CAAA01180111.1, Capza1, Ccl21a, Cd69, Cdc20, Cdc50b, Cdca8, Cdk15, Cdkn2aip, Cdkn2b, Chst2, Cpxm1, Crlf1, Crot, Cryab, Csgalnact1, Csnk1g3, Ctse, Ctss, Ctxnd1, Cxcl13, Cyb5d1, Cyp4v3, Dbt,
Dcun1d1, Ddx43, Defb42, Dek, Dock1, Dsp, Ednrb, Efhd1, Egfl6, Eif1ad7, Eif4ebp2, Elmod1, Emb, Esr2, Etfbkmt, Fam199x, Fam228a, Fat2, Fli1, Fmr1, Gata3os, Gbp8, Gfod1, Glrx, Gls,
Gm10163, Gm10563, Gm10778, Gm13233, Gm14288, Gm14322, Gm21596, GM28285, Gm45140, Gm5157, Gna14, Gnai1, Gng2, Gpihbp1, Grk4, Gsdmc3, Guca1a, Gucy2g, H2-Q10, H2-T10, H2-T11-ps, H2-T22, H2-T23, H2-T7, H2ac18,
Hba-a2, Hbb-bs, Heatr3, Heca, Henmt1, Hipk1, Hipk3, Hnrnpr, Hpgd, Iqgap2, Isoc1, Itgb3, Kcne4, Klhl13, Klhl14, Klrk1, Lama2, Lamc3, Lipo3, Lrch4, Lypd6, Macrod2, Mal2, Maob, Mbtps2,
Mettl16, Mfap3l, Mipol1, Mmd, Pfn2, Mre11a, Msi2, mt-Atp8, Mterf3, Mturn, Muc20, Mycl, Mzt1, Nab1, Napepld, Npy1r, Nrip1, Nudt15, Nupr1, Paqr5, Pcdh12, Pcdh7, Pdp1, Pgap1, Phf6,
Pih1d2, Pik3r3, Plet1, Plk2, Plvap, Plxnc1, Postn, Prelid2, Proser2, Prrx1, Psca, Psmb9, Ptger3, Ptgs2, Ptpn4, Ptprn2, Ptprr, Pygl, Ranbp3l, Reps2, Rgn, Rgs17, Rgs18, Rhob, Cck,
Rnf128, Rnf138, Rnf19b, Rps6ka6, S100a6, Sass6, Serinc3, Serpina1a, Serpina1b, Serpina1d, Serpinb9, Sh3bgrl, Shh, Slc22a30, Slc24a5, Slc25a40, Slc33a1, Slc35e4, Slc7a13, Slco4a1, Slfn2, Smap1, Smc4, Smcp, Smim15,
Snapc3, Snx31, Sorcs1, Spaar, Spag5, Spdl1, Spon1, Spopl, Sprr1a, Sprr2a2, Sptssb, Stk32b, Stk39, Stxbp4, Tasp1, Tent5a, Tfdp2, Thbd, Tmem108, Tmem207, Tmem238l, Tmem254, Tmsb15b1, Tnc, Tnfaip3,
Trim2, Trim37, Trim63, Trnp1, Tspan12, Tspan6, Twsg1, Ube2e2, Ubxn2a, Upk1a, Upk1b, Upk2, Vbp1, Vtcn1, Wnt5a, Wnt7b, Wwp1, Yaf2, Zbtb33, Zfp24, Zfp273, Zfp52, Zfp696, Zfp748, Zfp953

Down-regulated or lower (250):
1700025G04Rik, 1700067K01Rik, 4930556J24Rik, Abhd15, Acot2, Acrbp, Acss3, Adamts6, Adck5, Adipoq, AI464131, Akr1b7, Aldh1a2, Alg3, Alms1-ps2, Ang, Ankrd26, Aplp1, Arhgap28, Arv1, Atp6-ps, Atp8a1, Atxn7l3, Bacc1, BC021891,
BC049762, Bcdin3d, Bcl11b, Bnip5, C7, Cabyr, Cap2, Card10, Carm1, Cbx7, Ccdc24, Ccl25, Ccnt2, Cd72, Cdan1, Cdc42ep1, Cdk13, Ceacam2, Cep162, Cfd, Clcf1, Clec10a, Clic3, Cog1, Col4a3,
Cramp1, Crb2, Csnk1e, Cspg4, Cyp2d12, Ddc, Ddi2, Ddn, Ddx55, Drc10, Ece1, Efcab12, Egr1, Ehd3, Elobl, Eml1, Eml4, Epc1, Erich3, Etv4, Gamt, Gja5, Gm10108, Gm10221, Gm10284,
GM11518, Gm12191, Gm12416, Gm13889, Gm14303, Gm14494, Gm14567, Gm16042, Gm18733, GM20388, Gm20481, Gm20605, Gm21972, GM42641, Gm43540, Gm44578, Gm5069, Gm5855, Gm6728, Gm7329, Gm9790, Gm9797, Gtpbp1, Gulo, H2ax,
Hic2, Hmgcs2, Hnf1b, Hoxa3, Hoxc6, Hs3st6, Hsd17b1, Hsd3b7, Hspb7, Htra3, Ido2, Igfals, Igsf8, Igtp, Ikzf1, Jarid2, Junb, Kcnh2, Kcnj2, Kcnmb1, Kctd18, Kdm5b, Klf7, Klrb1b, Lipt1,
Lmcd1, Lmx1b, Lpcat3, Maml1, Map3k1, Mdk, Mmp19, Mpg, Mpst, Mrpl23, Mrpl52, Mrtfa, Mtfr2, Mustn1, Mycn, Myh6, Myom2, Nab2, Nat14, Nell2, Nfkbid, Nhlrc4, Nos2, Noxred1, Nphs1,
Nphs2, Npy, Nr4a1, Nr6a1, Nsd3, Ntng2, Nxph3, Olfm4, Orai1, Oxa1l, P2ry6, Parvg, Pcgf3, Pdgfb, Phf21a, Pla2g4b, Plagl1, Plekhh2, Pln, Polrmt, Ppan, Ppil4, Ppp1r14b, Prox2, Psmg1,
Ptp4a3, Pwwp2a, Qtgal, Rab43, Ramp2, Rasl11a, Rbm12b2, Rbm47, Rbp1, Ren1, Rgs2, Rgs3, Rhpn1, Rint1, Rpl36a-ps2, Rpl39-ps1, Rps13-ps2, Rps18-ps5, Rps6-ps4, Rpusd1, Rras, Rsph9, S1pr3, Sap18, Sema3g,
Serpina1f, Sfrp2, Shisa3, Sipa1l2, Slc10a5, Slc26a4, Slc2a4rg-ps, Slc39a9, Slc49a3, Slc60a2-ps1, Slco2a1, Slpi, Smg1, Sncg, Sox13, Spata6l, Sptbn5, Synpo, Synpo2l, Tdrd5, Tgfb3, Thpo, Tldc2, Tle3, Tmem150c,
Tnfrsf18, Trim52, Triobp, Tst, Ubb-ps, Unk, Uroc1, Vegfa, Washc2, Wdr86, Wfdc1, Wfdc16, Wif1, Wt1, Zbtb21, Zbtb39, Zc3h11a, Zfp12, Zfp275, Zfp318, Zfp410, Zfp46, Zfp467, Zfp951, Zmym1

Gene set: Susceptibility Aki Presymptomatic Cardiomyopathy GSE99703 1
Study: GSE99703
